Organism: Homo sapiens
Source: Harmonizome dataset Tahoe Therapeutics Tahoe 100M Perturbation Atlas
Set type: drug perturbation
Association: gene-drug perturbation associations by differential expression of gene following drug perturbation
Measurement: gene expression by RNA-seq

Increased expression (100):
- HSPA5 (heat shock protein family A (Hsp70) member 5)
- HNRNPA2B1 (heterogeneous nuclear ribonucleoprotein A2/B1)
- BIRC3 (baculoviral IAP repeat containing 3)
- ANKRD36 (ankyrin repeat domain 36)
- SPAG9 (sperm associated antigen 9)
- NUP58 (nucleoporin 58)
- ZNF292 (zinc finger protein 292)
- ECT2 (epithelial cell transforming 2)
- HSP90AB1 (heat shock protein 90 alpha family class B member 1)
- MSN (moesin)
- KIAA1328 (KIAA1328)
- PICALM (phosphatidylinositol binding clathrin assembly protein)
- NUP153 (nucleoporin 153)
- DSCAM (DS cell adhesion molecule)
- GOLGA4 (golgin A4)
- AP2B1 (adaptor related protein complex 2 subunit beta 1)
- PUM2 (pumilio RNA binding family member 2)
- USP9X (ubiquitin specific peptidase 9 X-linked)
- NPM1 (nucleophosmin 1)
- LCORL (ligand dependent nuclear receptor corepressor like)
- ZC3H13 (zinc finger CCCH-type containing 13)
- TNPO1 (transportin 1)
- SNX14 (sorting nexin 14)
- KIAA1958 (KIAA1958)
- SAMD4A (sterile alpha motif domain containing 4A)
- CHD1 (chromodomain helicase DNA binding protein 1)
- MMAB (metabolism of cobalamin associated B)
- PTPN1 (protein tyrosine phosphatase non-receptor type 1)
- SET (SET nuclear proto-oncogene)
- SREK1 (splicing regulatory glutamic acid and lysine rich protein 1)
- TAS2R14 (taste 2 receptor member 14)
- KIF20B (kinesin family member 20B)
- KIF4A (kinesin family member 4A)
- TOP2B (DNA topoisomerase II beta)
- NBAS (NBAS subunit of NRZ tethering complex)
- BIRC2 (baculoviral IAP repeat containing 2)
- TPX2 (TPX2 microtubule nucleation factor)
- TRA2A (transformer 2 alpha homolog)
- HSPA8 (heat shock protein family A (Hsp70) member 8)
- STAT1 (signal transducer and activator of transcription 1)
- RPL4 (ribosomal protein L4)
- PPP2R5E (protein phosphatase 2 regulatory subunit B'epsilon)
- SEC23A (SEC23 homolog A, COPII component)
- IARS1 (isoleucyl-tRNA synthetase 1)
- PMM2 (phosphomannomutase 2)
- CEP95 (centrosomal protein 95)
- TOP2A (DNA topoisomerase II alpha)
- CTNNBL1 (catenin beta like 1)
- HMGB2 (high mobility group box 2)
- CKAP5 (cytoskeleton associated protein 5)
- EEF1A1 (eukaryotic translation elongation factor 1 alpha 1)
- CLINT1 (clathrin interactor 1)
- CEP70 (centrosomal protein 70)
- SPTBN1 (spectrin beta, non-erythrocytic 1)
- PRPF40A (pre-mRNA processing factor 40A)
- GOLT1B (golgi transport 1B)
- CDK5RAP2 (CDK5 regulatory subunit associated protein 2)
- PDE4D (phosphodiesterase 4D)
- XPO1 (exportin 1)
- CEP250 (centrosomal protein 250)
- CTNNA1 (catenin alpha 1)
- ARF4 (ARF GTPase 4)
- TMEM263 (transmembrane protein 263)
- SUCO (SUN domain containing ossification factor)
- SPAG5 (sperm associated antigen 5)
- DYNC1H1 (dynein cytoplasmic 1 heavy chain 1)
- AP3B1 (adaptor related protein complex 3 subunit beta 1)
- NAA35 (N-alpha-acetyltransferase 35, NatC auxiliary subunit)
- COG5 (component of oligomeric golgi complex 5)
- MARCHF7 (membrane associated ring-CH-type finger 7)
- H1-4 (H1.4 linker histone, cluster member)
- TBC1D5 (TBC1 domain family member 5)
- KIF23 (kinesin family member 23)
- HMMR (hyaluronan mediated motility receptor)
- TMEM39A (transmembrane protein 39A)
- PIK3CB (phosphatidylinositol-4,5-bisphosphate 3-kinase catalytic subunit beta)
- CENPF (centromere protein F)
- BTN3A3 (butyrophilin subfamily 3 member A3)
- PANK3 (pantothenate kinase 3)
- PEAK1 (pseudopodium enriched atypical kinase 1)
- CABIN1 (calcineurin binding protein 1)
- KPNA2 (karyopherin subunit alpha 2)
- ANLN (anillin, actin binding protein)
- RICTOR (RPTOR independent companion of MTOR complex 2)
- ZFAND6 (zinc finger AN1-type containing 6)
- ORC4 (origin recognition complex subunit 4)
- NR1D2 (nuclear receptor subfamily 1 group D member 2)
- RBM22 (RNA binding motif protein 22)
- ARCN1 (archain 1 coat protein complex I subunit delta)
- PREPL (prolyl endopeptidase like)
- HSPA9 (heat shock protein family A (Hsp70) member 9)
- EIF2AK3 (eukaryotic translation initiation factor 2 alpha kinase 3)
- ALG9 (ALG9 alpha-1,2-mannosyltransferase)
- DHX15 (DEAH-box helicase 15)
- P4HA2 (prolyl 4-hydroxylase subunit alpha 2)
- FNIP1 (folliculin interacting protein 1)
- HDLBP (high density lipoprotein binding protein)
- VPS13A (vacuolar protein sorting 13 homolog A)
- CNNM2 (cyclin and CBS domain divalent metal cation transport mediator 2)
- FANCI (FA complementation group I)

Decreased expression (100):
- GAPDH (glyceraldehyde-3-phosphate dehydrogenase)
- VIM (vimentin)
- FNDC3B (fibronectin type III domain containing 3B)
- TMSB10 (thymosin beta 10)
- IGFBP3 (insulin like growth factor binding protein 3)
- PLOD2 (procollagen-lysine,2-oxoglutarate 5-dioxygenase 2)
- PRKCA (protein kinase C alpha)
- LDHA (lactate dehydrogenase A)
- ZC3HAV1 (zinc finger CCCH-type containing, antiviral 1)
- PHLDB2 (pleckstrin homology like domain family B member 2)
- HMGA2 (high mobility group AT-hook 2)
- CD44 (CD44 molecule (IN blood group))
- ZBTB20 (zinc finger and BTB domain containing 20)
- NDRG1 (N-myc downstream regulated 1)
- ANGPTL4 (angiopoietin like 4)
- PITPNC1 (phosphatidylinositol transfer protein cytoplasmic 1)
- FLNB (filamin B)
- SEMA3A (semaphorin 3A)
- IMMP2L (inner mitochondrial membrane peptidase subunit 2)
- BASP1 (brain abundant membrane attached signal protein 1)
- MTHFD1L (methylenetetrahydrofolate dehydrogenase (NADP+ dependent) 1 like)
- ASAP1 (ArfGAP with SH3 domain, ankyrin repeat and PH domain 1)
- ZNF609 (zinc finger protein 609)
- IGF2 (insulin like growth factor 2)
- SERPINE1 (serpin family E member 1)
- FMN1 (formin 1)
- SERPINE2 (serpin family E member 2)
- TBC1D8 (TBC1 domain family member 8)
- PKM (pyruvate kinase M1/2)
- TANC2 (tetratricopeptide repeat, ankyrin repeat and coiled-coil containing 2)
- ATM (ATM serine/threonine kinase)
- TPT1 (tumor protein, translationally-controlled 1)
- LRRFIP1 (LRR binding FLII interacting protein 1)
- NT5E (5'-nucleotidase ecto)
- SH3KBP1 (SH3 domain containing kinase binding protein 1)
- GPC6 (glypican 6)
- DST (dystonin)
- MAP1B (microtubule associated protein 1B)
- NEDD4 (NEDD4 E3 ubiquitin protein ligase)
- LOC112694756 (uncharaterized LOC112694756)
- NR3C1 (nuclear receptor subfamily 3 group C member 1)
- MT2A (metallothionein 2A)
- PTMA (prothymosin alpha)
- ZMYND8 (zinc finger MYND-type containing 8)
- EGR1 (early growth response 1)
- AGAP1 (ArfGAP with GTPase domain, ankyrin repeat and PH domain 1)
- AHNAK (AHNAK nucleoprotein)
- MYO9B (myosin IXB)
- MAP3K20 (mitogen-activated protein kinase kinase kinase 20)
- VCL (vinculin)
- ITGA2 (integrin subunit alpha 2)
- PYGL (glycogen phosphorylase L)
- RNF213 (ring finger protein 213)
- CALM1 (calmodulin 1)
- IL1RAP (interleukin 1 receptor accessory protein)
- PTK2 (protein tyrosine kinase 2)
- RPL35A (ribosomal protein L35a)
- MAP4K4 (mitogen-activated protein kinase kinase kinase kinase 4)
- FTH1 (ferritin heavy chain 1)
- BMPR2 (bone morphogenetic protein receptor type 2)
- SLC38A2 (solute carrier family 38 member 2)
- MBNL1 (muscleblind like splicing regulator 1)
- CDCP1 (CUB domain containing protein 1)
- EFNA5 (ephrin A5)
- AKAP12 (A-kinase anchoring protein 12)
- VMP1 (vacuole membrane protein 1)
- IGF2BP2 (insulin like growth factor 2 mRNA binding protein 2)
- ABL2 (ABL proto-oncogene 2, non-receptor tyrosine kinase)
- HLA-B (major histocompatibility complex, class I, B)
- CLIP1 (CAP-Gly domain containing linker protein 1)
- SMURF2 (SMAD specific E3 ubiquitin protein ligase 2)
- CEMIP2 (cell migration inducing hyaluronidase 2)
- EGFR (epidermal growth factor receptor)
- SLC25A37 (solute carrier family 25 member 37)
- KMT2C (lysine methyltransferase 2C)
- PMEPA1 (prostate transmembrane protein, androgen induced 1)
- UBE2E2 (ubiquitin conjugating enzyme E2 E2)
- DENND5B (DENN domain containing 5B)
- CAVIN1 (caveolae associated protein 1)
- ARHGEF28 (Rho guanine nucleotide exchange factor 28)
- SPOCK1 (SPARC (osteonectin), cwcv and kazal like domains proteoglycan 1)
- DNER (delta/notch like EGF repeat containing)
- WWTR1 (WW domain containing transcription regulator 1)
- BHLHE40 (basic helix-loop-helix family member e40)
- ENO2 (enolase 2)
- ERCC6L2 (ERCC excision repair 6 like 2)
- SVIL (supervillin)
- PLEK2 (pleckstrin 2)
- ANO6 (anoctamin 6)
- IER3 (immediate early response 3)
- ASAP2 (ArfGAP with SH3 domain, ankyrin repeat and PH domain 2)
- RGS17 (regulator of G protein signaling 17)
- HDAC9 (histone deacetylase 9)
- EIF4G3 (eukaryotic translation initiation factor 4 gamma 3)
- RIN2 (Ras and Rab interactor 2)
- EPAS1 (endothelial PAS domain protein 1)
- DLGAP4 (DLG associated protein 4)
- RBMS1 (RNA binding motif single stranded interacting protein 1)
- IFITM3 (interferon induced transmembrane protein 3)
- RPS13 (ribosomal protein S13)

Gene set: Sulfatinib_SW 1271
Sulfatinib perturbation in SW 1271 cell line (Tahoe Therapeutics)
